Organism: Homo sapiens
Source: Enrichr library LINCS L1000 Chem Pert
Set type: genes differentially expressed after treatment with a drug or compound
Resource: https://clue.io/

Up-regulated or higher (110):
- AARS1 (alanyl-tRNA synthetase 1)
- ABHD4 (abhydrolase domain containing 4, N-acyl phospholipase B)
- ADGRG1 (adhesion G protein-coupled receptor G1)
- AKAP8L (A-kinase anchoring protein 8 like)
- AKR1C1 (aldo-keto reductase family 1 member C1)
- AKR1C2 (aldo-keto reductase family 1 member C2)
- AKR1C3 (aldo-keto reductase family 1 member C3)
- ARL4A (ARF like GTPase 4A)
- ASNS (asparagine synthetase (glutamine-hydrolyzing))
- ATF4 (activating transcription factor 4)
- AXIN1 (axin 1)
- C14orf132 (chromosome 14 open reading frame 132)
- C1orf115 (chromosome 1 open reading frame 115)
- C1orf54 (chromosome 1 open reading frame 54)
- CARS1 (cysteinyl-tRNA synthetase 1)
- CBS (cystathionine beta-synthase)
- CD163 (CD163 molecule)
- CDK5RAP3 (CDK5 regulatory subunit associated protein 3)
- CEBPG (CCAAT enhancer binding protein gamma)
- CHAC1 (ChaC glutathione specific gamma-glutamylcyclotransferase 1)
- CHI3L1 (chitinase 3 like 1)
- CLN3 (CLN3 lysosomal/endosomal transmembrane protein, battenin)
- COXFA4L2 (cytochrome c oxidase hypoxia associated subunit FA4L2)
- CPA3 (carboxypeptidase A3)
- CPE (carboxypeptidase E)
- CRYAB (crystallin alpha B)
- CSRP2 (cysteine and glycine rich protein 2)
- CXCL14 (C-X-C motif chemokine ligand 14)
- DDIT3 (DNA damage inducible transcript 3)
- DDIT4 (DNA damage inducible transcript 4)
- DDX3Y (DEAD-box helicase 3 Y-linked)
- DEPP1 (DEPP autophagy regulator 1)
- DHCR7 (7-dehydrocholesterol reductase)
- DNAJB2 (DnaJ heat shock protein family (Hsp40) member B2)
- ENPP2 (ectonucleotide pyrophosphatase/phosphodiesterase 2)
- EPHX1 (epoxide hydrolase 1)
- EVI2A (ecotropic viral integration site 2A)
- FADS2 (fatty acid desaturase 2)
- FMOD (fibromodulin)
- GADD45A (growth arrest and DNA damage inducible alpha)
- GALNT12 (polypeptide N-acetylgalactosaminyltransferase 12)
- GARS1 (glycyl-tRNA synthetase 1)
- GAS6 (growth arrest specific 6)
- GNPDA1 (glucosamine-6-phosphate deaminase 1)
- GPNMB (glycoprotein nmb)
- GSTA4 (glutathione S-transferase alpha 4)
- GUSBP11 (GUSB pseudogene 11)
- H1-0 (H1.0 linker histone)
- HBB (hemoglobin subunit beta)
- HDAC5 (histone deacetylase 5)
- HERPUD1 (homocysteine inducible ER protein with ubiquitin like domain 1)
- HMOX1 (heme oxygenase 1)
- HSD17B7 (hydroxysteroid 17-beta dehydrogenase 7)
- HSPA1A (heat shock protein family A (Hsp70) member 1A)
- HSPA2 (heat shock protein family A (Hsp70) member 2)
- HSPA6 (heat shock protein family A (Hsp70) member 6)
- HTATIP2 (HIV-1 Tat interactive protein 2)
- IDI1 (isopentenyl-diphosphate delta isomerase 1)
- IFRD1 (interferon related developmental regulator 1)
- IGKC (immunoglobulin kappa constant)
- IGKV1-5 (immunoglobulin kappa variable 1-5)
- IGKV4-1 (immunoglobulin kappa variable 4-1)
- IGL (immunoglobulin lambda locus)
- IGLL3P (immunoglobulin lambda like polypeptide 3, pseudogene)
- LY96 (lymphocyte antigen 96)
- MERTK (MER proto-oncogene, tyrosine kinase)
- MXI1 (MAX interactor 1, dimerization protein)
- MXRA7 (matrix remodeling associated 7)
- MYLK (myosin light chain kinase)
- NEAT1 (nuclear paraspeckle assembly transcript 1)
- NEU1 (neuraminidase 1)
- NFIL3 (nuclear factor, interleukin 3 regulated)
- NMRK1 (nicotinamide riboside kinase 1)
- NPC2 (NPC intracellular cholesterol transporter 2)
- NPL (N-acetylneuraminate pyruvate lyase)
- NREP (neuronal regeneration related protein)
- NTRK2 (neurotrophic receptor tyrosine kinase 2)
- NUPR1 (nuclear protein 1, transcriptional regulator)
- PCK2 (phosphoenolpyruvate carboxykinase 2, mitochondrial)
- PDE4DIP (phosphodiesterase 4D interacting protein)
- PLVAP (plasmalemma vesicle associated protein)
- PYCR1 (pyrroline-5-carboxylate reductase 1)
- RBBP8 (RB binding protein 8, endonuclease)
- RGS1 (regulator of G protein signaling 1)
- RPS4Y1 (ribosomal protein S4 Y-linked 1)
- RRAGD (Ras related GTP binding D)
- RTN3 (reticulon 3)
- S100A4 (S100 calcium binding protein A4)
- SCGB1D2 (secretoglobin family 1D member 2)
- SCGB2A2 (secretoglobin family 2A member 2)
- SELENOP (selenoprotein P)
- SERPING1 (serpin family G member 1)
- SERPINI1 (serpin family I member 1)
- SLC3A2 (solute carrier family 3 member 2)
- STAB1 (stabilin 1)
- STK38L (serine/threonine kinase 38 like)
- SULT1A1 (sulfotransferase family 1A member 1)
- TFE3 (transcription factor binding to IGHM enhancer 3)
- TMT1A (thiol methyltransferase 1A)
- TNFAIP6 (TNF alpha induced protein 6)
- TPP1 (tripeptidyl peptidase 1)
- TPST2 (tyrosylprotein sulfotransferase 2)
- TRAF5 (TNF receptor associated factor 5)
- TRIB3 (tribbles pseudokinase 3)
- TSC22D3 (TSC22 domain family member 3)
- TSPAN7 (tetraspanin 7)
- WBP2 (WW domain binding protein 2)
- XBP1 (X-box binding protein 1)
- XPOT (exportin for tRNA)
- YARS1 (tyrosyl-tRNA synthetase 1)

Down-regulated or lower (127):
ALCAM, LAMB1, ITGB5, FLRT3, NRP1, LOXL2, TIPARP, SEMA3C, TMPRSS2, C2CD2, IER3, C7, SLC26A2, PXDN, GATA3, TMC5, TUBB6, TPM1, LXN, CAMK2N1, TUBB3, KIF20A, FBN2, COTL1, TM4SF1,
PCCB, CSGALNACT1, NT5E, RRM2, IL6ST, FHL2, LAMA4, SCEL, EZR, PUDP, HES1, NID2, TGFBR2, TUBB4B, EFEMP1, PLAT, F3, MAL, SERPINE1, ENC1, DNAJC12, ID1, CDC42, FXYD5, NRIP1,
AP2B1, BST2, COL4A5, BAZ1A, CCNE2, CRIP1, ASPH, NPY1R, SLC4A4, ARHGDIB, CEMIP2, TIMM13, ZNF185, ADAM10, JUNB, RARRES1, WEE1, LGALS3BP, NR2F2, SLC16A3, THBS1, SERPINE2, WNT5A, AKAP12, CAST,
S100A7, CDH2, CCND1, KRT7, FOSB, NPM1, XIST, COL4A2, IGFBP7, PFKP, GPRC5A, COL4A6, MYOF, ABCC3, DUSP4, SFPQ, BASP1, WWTR1, DMD, CDC42EP3, EIF5A, GBP1, MALL, AMIGO2, CD24,
ABCC4, TFPI2, PRKCD, NEDD9, ERBB2, SMC1A, TOX3, VCAN, MARCKSL1, ANXA3, FN1, ARHGAP29, UPK1B, NR2F1, CCN1, DKK1, EGR2, PHLDA2, LYPD1, TGM2, ABCD3, TUBB, MRPS2, NFIB, TACSTD2,
UFM1, ALDH1A3

Gene set: LJP006 BT20 24H-afatinib-10
